CPC014 PHH 24H-uzi/1930680-10.0
Homo sapiens, Enrichr library LINCS L1000 Chem Pert

Set type: genes differentially expressed after treatment with a drug or compound
Resource: https://clue.io/

Up-regulated or higher (44):
- ADCY2 (adenylate cyclase 2)
- AIMP2 (aminoacyl tRNA synthetase complex interacting multifunctional protein 2)
- APOE (apolipoprotein E)
- ART3 (ADP-ribosyltransferase 3 (inactive))
- ATP2A3 (ATPase sarcoplasmic/endoplasmic reticulum Ca2+ transporting 3)
- BFSP2 (beaded filament structural protein 2)
- BNIP3 (BCL2 interacting protein 3)
- BOP1 (BOP1 ribosomal biogenesis factor)
- CCKBR (cholecystokinin B receptor)
- CD47 (CD47 molecule)
- CDK13 (cyclin dependent kinase 13)
- CYP3A7 (cytochrome P450 family 3 subfamily A member 7)
- DDX11 (DEAD/H-box helicase 11)
- DEXI (Dexi homolog)
- DPF2 (double PHD fingers 2)
- F3 (coagulation factor III, tissue factor)
- GMFB (glia maturation factor beta)
- ITFG2 (integrin alpha FG-GAP repeat containing 2)
- ITGBL1 (integrin subunit beta like 1)
- KAT7 (lysine acetyltransferase 7)
- KBTBD11 (kelch repeat and BTB domain containing 11)
- LST1 (leukocyte specific transcript 1)
- NPAS1 (neuronal PAS domain protein 1)
- NR0B1 (nuclear receptor subfamily 0 group B member 1)
- PDE4DIP (phosphodiesterase 4D interacting protein)
- PGM1 (phosphoglucomutase 1)
- POLR1HASP (POLR1H antisense, pseudogene)
- PUF60 (poly(U) binding splicing factor 60)
- QTGAL (queuosine-tRNA galactosyltransferase)
- SEC63 (SEC63 protein translocation regulator)
- SMAD3 (SMAD family member 3)
- THAP11 (THAP domain containing 11)
- ULK2 (unc-51 like autophagy activating kinase 2)
- ZNF10 (zinc finger protein 10)
- ZNF839 (zinc finger protein 839)
- ZNF84 (zinc finger protein 84)
- ZNF93 (zinc finger protein 93)
- ZNHIT1 (zinc finger HIT-type containing 1)
- ZNRF4 (zinc and ring finger 4)
- ZP2 (zona pellucida glycoprotein 2)
- ZPBP (zona pellucida binding protein)
- ZRSR2 (zinc finger CCCH-type, RNA binding motif and serine/arginine rich 2)
- ZSCAN12 (zinc finger and SCAN domain containing 12)
- ZYX (zyxin)

Down-regulated or lower (48):
- ACYP2 (acylphosphatase 2)
- ADAMTS8 (ADAM metallopeptidase with thrombospondin type 1 motif 8)
- ANXA11 (annexin A11)
- APMAP (adipocyte plasma membrane associated protein)
- APOC4 (apolipoprotein C4)
- APOE (apolipoprotein E)
- APOL5 (apolipoprotein L5)
- ARF5 (ARF GTPase 5)
- ASGR2 (asialoglycoprotein receptor 2)
- ATG12 (autophagy related 12)
- ATP2A3 (ATPase sarcoplasmic/endoplasmic reticulum Ca2+ transporting 3)
- ATP2B2 (ATPase plasma membrane Ca2+ transporting 2)
- ATP9A (ATPase phospholipid transporting 9A)
- BDH2 (3-hydroxybutyrate dehydrogenase 2)
- CASP1 (caspase 1)
- CD84 (CD84 molecule)
- CDC14B (cell division cycle 14B)
- CPLANE1 (ciliogenesis and planar polarity effector complex subunit 1)
- CUL4A (cullin 4A)
- CYP2A6 (cytochrome P450 family 2 subfamily A member 6)
- DHX9 (DExH-box helicase 9)
- DNAJC4 (DnaJ heat shock protein family (Hsp40) member C4)
- DOCK6 (dedicator of cytokinesis 6)
- DPT (dermatopontin)
- DUSP4 (dual specificity phosphatase 4)
- DVL1 (dishevelled segment polarity protein 1)
- ENPP1 (ectonucleotide pyrophosphatase/phosphodiesterase 1)
- EPHA7 (EPH receptor A7)
- ERAP1 (endoplasmic reticulum aminopeptidase 1)
- ESR1 (estrogen receptor 1)
- GOSR1 (golgi SNAP receptor complex member 1)
- H2AC11 (H2A clustered histone 11)
- HLA-DRA (major histocompatibility complex, class II, DR alpha)
- HOXB8 (homeobox B8)
- ITGA8 (integrin subunit alpha 8)
- MAGOHB (mago homolog B, exon junction complex subunit)
- NRSN2 (neurensin 2)
- RAB27A (RAB27A, member RAS oncogene family)
- RAI14 (retinoic acid induced 14)
- RNF19A (ring finger protein 19A, RBR E3 ubiquitin protein ligase)
- STAT5B (signal transducer and activator of transcription 5B)
- TBC1D9 (TBC1 domain family member 9)
- TMEM230 (transmembrane protein 230)
- TRAPPC13 (trafficking protein particle complex subunit 13)
- UBE3B (ubiquitin protein ligase E3B)
- ZSCAN5A (zinc finger and SCAN domain containing 5A)
- ZSWIM1 (zinc finger SWIM-type containing 1)
- ZWILCH (zwilch kinetochore protein)
